Organism: Mus musculus (genes given as human orthologs)
Source: Harmonizome dataset RummaGEO Gene Perturbation Signatures
Set type: gene perturbation
Association: gene-gene perturbation associations by differential expression of genes across RNA-seq samples from NCBI GEO
Measurement: gene expression by RNA-seq

Increased expression (946):
ABCA1, ABLIM1, ABTB3, ACAP2, ACOT11, ACOT9, ACP3, ACP5, ACSBG1, ACSF2, ACTB, ACVRL1, ADAM19, ADAMTS10, ADAMTS6, ADD1, ADD3, ADGRE5, ADGRG5, ADH1C, ADRB2, AHNAK, AKAP12, AKNA, ALS2CL,
AMIGO2, AMPD1, AMPD3, ANKRD44, ANKRD50, ANKRD55, ANO10, ANXA5, ANXA6, AP1M2, AP3M2, AP3S1, APLP1, APPL2, AQP3, ARAP2, ARAP3, ARHGAP20, ARHGAP25, ARHGAP27, ARHGAP30, ARHGAP4, ARHGAP45, ARHGDIB, ARHGEF1,
ARHGEF11, ARHGEF12, ARHGEF18, ARHGEF3, ARID3B, ARID5B, ARL4C, ARL6IP1, ARL8A, ARRB1, ARRB2, ARSB, ARSI, ARVCF, ASAP1, ASB2, ATCAY, ATG16L2, ATOSA, ATP2A3, AVPR1A, AVPR2, B3GNT8, B4GALNT1, BACH2,
BANK1, BBC3, BBLN, BCAR3, BCL11B, BCL2L1, BCL2L11, BCL3, BCL6, BICDL1, BIN1, BIN2, BIRC2, BLK, BLNK, BLVRB, BMAL1, BTG1, BTLA, C19orf38, C1QL3, C2CD2L, C2CD4D, C4orf50, C9orf152,
C9orf72, CA2, CACNA1E, CACNA1I, CACNB3, CAMK1D, CAMK2D, CAMK4, CAMKK1, CAPG, CAPN1, CAPN2, CARD11, CARD6, CAST, CBX7, CCDC102A, CCDC180, CCDC82, CCL5, CCM2, CCND3, CCNF, CCNG2, CCR10,
CCR4, CCR6, CCR7, CCR8, CCR9, CD101, CD160, CD180, CD19, CD2, CD200, CD200R1, CD22, CD226, CD27, CD28, CD37, CD38, CD4, CD40, CD40LG, CD44, CD5, CD52, CD53,
CD55, CD6, CD7, CD72, CD74, CD79A, CD79B, CD81, CD83, CD86, CD8A, CD8B, CDC14B, CDC25B, CDC42SE1, CDCA3, CDH17, CDH24, CDK17, CDKN1B, CDKN2C, CDKN2D, CEACAM16, CELA1, CELF5,
CENPA, CERK, CERS4, CHAD, CHD7, CHKB, CHL1, CHN2, CHST10, CHST3, CIITA, CKAP2L, CKB, CLCF1, CLDN10, CLIC4, CMTM6, CNN2, CNOT12, CNST, CNTNAP1, COBLL1, COL23A1, COL3A1, COLQ,
CORO1A, CORO2B, COTL1, CPEB1, CPEB2, CPM, CPNE1, CPNE4, CR2, CRACR2A, CREM, CRIP3, CRMP1, CRTAM, CRYBG1, CSF2RB, CSRNP1, CTSH, CTSL, CTSS, CTSW, CX3CR1, CXCR3, CXCR5, CXCR6,
CYB5A, CYBA, CYP19A1, CYP27A1, CYTH3, CYTIP, DAB2IP, DDIT4, DENND1C, DENND2D, DENND3, DENND5A, DENND6A, DEPDC1, DEPDC1B, DEXI, DGKA, DGKD, DGKZ, DHRS7, DIP2A, DLGAP5, DMWD, DNAJB5, DOK2,
DOK3, DSE, DTX2, DUSP10, DUSP2, DUSP22, DUSP4, DUSP6, E2F2, ECM1, EEIG1, EGR1, EGR2, EGR3, EHBP1L1, EIF2AK3, ELF1, EMP3, ENDOD1, ENO2, ENO3, ENPP1, EOGT, EOMES, EPB41L2,
EPHB6, EPHX1, ERO1B, ESYT1, ESYT2, ETS1, ETV5, EVL, F12, F2RL1, FAAH, FAH, FAM107B, FAM124B, FAM3C, FAS, FBXO27, FBXO4, FBXO5, FCAMR, FCER1G, FCER2, FCGRT, FCMR, FCRLA,
FFAR1, FGD3, FGF13, FGL2, FILIP1L, FLNA, FLOT2, FLT3LG, FMNL1, FMNL3, FOSL2, FOXJ2, FOXM1, FOXO1, FRMD4B, FRY, FYN, FZD10, GABBR1, GADD45B, GADD45G, GALM, GALNT10, GALNT6, GAPT,
GCNT1, GCSAM, GDF11, GGT1, GGT7, GIMAP4, GIMAP8, GLCCI1, GLIPR1, GLIPR2, GNA15, GNG2, GOLM1, GPR146, GPR15, GPR155, GPR162, GPR18, GPR183, GPR68, GRAMD1A, GRAMD1B, GRAMD2B, GRK6, GSN,
GUCD1, GZMB, H2AX, HAAO, HABP4, HAP1, HCST, HDAC10, HDAC6, HECA, HECW2, HELZ2, HEXB, HHEX, HIP1R, HLA-DMB, HLA-DOA, HLA-DOB, HLA-DQA1, HOPX, HPSE, HS3ST1, HSF4, HSPBAP1, HTRA3,
HVCN1, ICAM1, ICOS, ICOSLG, ID2, ID3, IER2, IER5, IFFO2, IFI27L2, IFI30, IFIT2, IFITM10, IFNGR2, IFNLR1, IGF2BP1, IGFBP4, IGFBP5, IGSF23, IKBKE, IKZF1, IKZF3, IL10RB, IL12RB1, IL18R1,
IL21R, IL2RB, IL2RG, IL4R, IL5RA, IL6R, IL6ST, IL9R, ILDR1, INF2, INPP4B, INPP5D, IRAK2, IRAK3, IRF2, IRF2BPL, IRF4, IRF5, IRF6, IRF8, IRGC, ITGAE, ITGAL, ITGAV, ITGB2,
ITGB3, ITGB7, ITGB8, ITIH5, ITK, ITM2A, ITPKB, ITPR3, ITSN2, IZUMO1R, JAK1, JAK2, JAKMIP1, JAML, JUNB, JUND, JUP, KCNC1, KCNG1, KCNMB4, KCTD15, KDM7A, KIAA0040, KIF18B, KIF19,
KIF1B, KIF21B, KIF22, KLF10, KLF13, KLF2, KLF6, KLF7, KLHDC2, KLHL14, KLRB1, KLRK1, KMO, LAG3, LAMP3, LAPTM5, LATS2, LAX1, LBH, LCP1, LDLRAP1, LGALS3, LGI2, LIMD2, LINGO4,
LIPA, LITAF, LMBR1L, LMO2, LMO4, LOX, LPAR6, LPCAT1, LRP10, LRRC42, LRRC56, LRRFIP1, LRRK1, LRRK2, LSP1, LTA, LTB, LTK, LY86, LY9, LYSMD2, LZTS1, MAF, MALT1, MAN1A1,
MAN1C1, MAP2, MAP3K1, MAP4, MAP4K2, MAP4K5, MAPK11, MAPK12, MAPRE3, MARCHF1, MARK2, MARVELD2, MAST3, MCL1, MCOLN3, MCTP1, MEF2A, MEF2C, MEX3B, MFHAS1, MGAM, MGRN1, MGST1, MICAL1, MICALL1,
MIDN, MIF4GD, MINDY2, MLLT6, MMP9, MOB3A, MR1, MRTFA, MS4A2, MSN, MTMR12, MTSS1, MTURN, MXD3, MYADML2, MYH9, MYL1, MYLIP, MYO1C, MYO1E, MYO1F, MYO1G, MYO6, NAB2, NAPSA,
NAV2, NCF4, NCOA1, NCOA3, NCR1, NDFIP1, NDRG2, NDRG3, NDST2, NEDD9, NEIL3, NEK2, NEU3, NEURL3, NFATC3, NFKBIA, NFKBID, NFKBIZ, NIBAN1, NID1, NIPAL1, NLK, NLRC3, NLRC5, NMNAT2,
NOD1, NPAS4, NR4A1, NR4A3, NRGN, NRP2, NSG2, NSMCE1, NT5C, NT5E, NTN1, NTRK3, NUSAP1, NXPE2, NXPE4, NYAP1, ORAI2, OSBPL9, OTUD1, OTUD7B, OTULINL, P2RX7, P3H4, PACSIN1, PAQR7,
PAX5, PCDHA6, PCED1B, PCSK1, PDCD1, PDCD1LG2, PDE4D, PDE9A, PDGFB, PDLIM2, PDLIM4, PEA15, PEAR1, PELI1, PFKP, PFN1, PGAP1, PGLYRP1, PHF1, PIF1, PIGR, PIM2, PIP4K2A, PITPNM1, PITPNM2,
PLAUR, PLCL2, PLCXD2, PLD3, PLEKHA8, PLEKHG2, PLK3, PLPP2, PLTP, PLXNB1, PLXNC1, PLXND1, PMEL, PNKP, PNMA8C, PNMT, PNRC1, POLD4, POLG, POLM, POU2AF1, POU2F2, POU6F1, PPFIBP2, PPM1E,
PPM1M, PPP1R16B, PPP1R18, PPP3CC, PREX1, PRF1, PRKAG1, PRKCQ, PRKD2, PRR33, PRR5L, PRR7, PRRT2, PRSS16, PSD4, PSTPIP1, PTGFRN, PTGIR, PTK2B, PTMS, PTP4A3, PTPN1, PTPN5, PTPN6, PTPRC,
PVRIG, PXDC1, PXK, QRFP, QTMAN, RAB19, RAB37, RAB39A, RAB4B, RABEP2, RACGAP1, RAD21, RAMP3, RAP1B, RAPGEF4, RAPGEF6, RARA, RARG, RASA1, RASA2, RASA3, RASGEF1A, RASGEF1B, RASGRP1, RASGRP2,
RASGRP3, RASGRP4, RASSF3, RBL2, RBM38, RBMS1, RCBTB2, RDH12, RDM1, REEP1, REEP5, REL, RELB, RETREG1, REXO2, RFLNB, RGL2, RGS10, RGS14, RGS3, RHBDF1, RHOF, RHOQ, RINL, RMND5A,
RNASE6, RNF145, RNF167, RNF43, RNH1, RORA, RORC, RRAD, RUBCNL, S100A10, S100A4, S100A6, S1PR1, S1PR4, S1PR5, SAMD9L, SAMHD1, SATB1, SBK1, SCARB2, SCML4, SCN11A, SCRIB, SDC3, SDC4,
SEC14L1, SEMA4F, SEMA6C, SERTAD1, SESN1, SESN3, SETBP1, SGK1, SGMS1, SH2B3, SH2D1A, SH2D3C, SH3BP2, SH3KBP1, SH3TC1, SH3YL1, SHISA5, SIDT1, SIK3, SIPA1, SIPA1L2, SKI, SKIL, SLA, SLAMF1,
SLAMF6, SLAMF7, SLC12A4, SLC15A1, SLC15A2, SLC26A1, SLC35D2, SLC37A3, SLC43A2, SLC46A3, SLC49A4, SLC4A3, SLC4A8, SLC50A1, SLC52A3, SLCO3A1, SLCO5A1, SMAD7, SMURF1, SMURF2, SMYD1, SNRK, SNX25, SNX29, SNX33,
SNX8, SORL1, SOX5, SP100, SP4, SPACA9, SPC25, SPOCK2, SPSB1, SPSB3, SPTAN1, SRPK3, SRSF12, SSH1, SSPN, ST3GAL2, ST3GAL6, ST6GAL1, ST8SIA6, STAC2, STIM1, STK10, STK17B, STK39, STK4,
STX1A, STX6, STXBP3, SUSD2, SUSD6, SWAP70, SYNE1, SYT11, SYT13, TAGAP, TANK, TAPBPL, TBX21, TDRP, TECPR1, TENT5A, TENT5C, TES, TESC, TFEB, TGFB3, TGFBR2, TIGIT, TINF2, TIPE2,
TLE2, TLK1, TLR1, TLR9, TMC3, TMCC3, TMEM121B, TMEM123, TMEM127, TMEM198, TMEM26, TMEM63A, TMEM9B, TMOD1, TMOD3, TMSB10, TMSB4X, TNFRSF13C, TNFRSF25, TNFRSF9, TNFSF8, TNIP1, TNK2, TNNI1, TNNT3,
TNP2, TOB1, TOR1AIP1, TOX2, TP53INP1, TP53INP2, TPM4, TRAF1, TRAF5, TRIB2, TRIB3, TRIM26, TRIM7, TRIO, TRNP1, TRPM1, TRPV2, TSC22D4, TSPAN17, TSPAN32, TSPO, TTC28, TTC39B, TTC39C, TTPAL,
TUBA1A, TUBA1C, TUBB2A, TXK, TXNDC16, TXNIP, UBASH3B, UBE2C, UBE2H, UBL3, UBLCP1, ULK3, USP33, USP35, UST, VASP, VEZF1, VIM, VIPR1, VPS37B, VSIR, WDFY2, WDR26, WFS1, WSCD2,
XDH, XKRX, XYLT2, YPEL3, ZAP70, ZBTB10, ZBTB16, ZBTB4, ZBTB7B, ZC3H12D, ZDHHC18, ZDHHC20, ZFP36, ZFP36L1, ZNF316, ZNF318, ZNF7, ZNF821, ZNF831, ZNRF1, ZSWIM6

Decreased expression (431):
PCMTD1 PCDH7 RAB38 MFSD2A B3GALT2 SESTD1 MED12L RXFP1 C6orf132 SLC22A17 PLD6 REPIN1 SH2B2 SLC5A9 PLA2G4A TSHZ2 MSLN CIMIP3 EMILIN2 PRRG4 MTSS2 GRIA3 ITGA4 AGRN BPIFC
MICALL2 PDIA5 ZC3HAV1L DIO2 PRR36 TMPRSS4 ADGRA3 TFR2 VASH1 CCDC171 NECAB1 LMAN2L MYLK HDGFL3 KIAA1614 SCIN TBC1D9B WWC2 LZTS2 MPZL2 GBX2 GPR31 MDGA1 OGFRL1 AHR
CYP27B1 MAOA CYFIP1 BST1 ARHGAP5 TFRC CPNE5 ELFN2 EPB41L4A ANKRD27 GJA1 MORC4 PPT1 TENM1 RRAS2 RAB27A MDFI ANGPTL7 GPRIN3 ARHGEF5 KCNK5 SLC66A3 NDRG1 MYO1H NYNRIN
ZC3H12C IL2RA DNAJC6 CPA3 ABHD15 SLC9A2 EPCAM FADS3 TESMIN BSN TBC1D8 MST1R SGK3 PLET1 AKAP1 HSF2BP C12orf75 TMEM176A PAQR5 ARPP21 TIFAB AHCYL2 PON3 ADAMTS17 CCND2
MEIOSIN ADGRD1 HDAC4 NOTCH1 POLR1B ADGRA1 RSPO1 GRK3 DTX4 ANGPT1 FUT8 CDH23 TRIM16 NFE2 PRSS57 EPHA2 GLS C1orf162 KIT PRKCA PPARG GAS2L1 STON2 CUL9 TARBP1
TBC1D16 FRMD6 ACOT6 ALDH1B1 ALPK1 PLD4 ERG TPD52 CHST8 SLC68A1 ALG2 ARHGAP23 LTBR CLEC11A BIVM TMEM131 CCM2L FGF11 TNR NCS1 DNMT3B ANKS1A RHOBTB3 SMIM5 CALD1
RHOJ CAMKV CELSR1 ASMT CD24 GFRA1 OCIAD2 SCN4B ADAM11 RAMP2 SMARCA4 YPEL2 MC1R FZR1 PTCRA SCO2 HES1 PADI6 GPR179 FAT4 FRMD4A SNX10 SMIM47 STRIP2 NLRP1
LHPP PRPS1L1 VIPR2 DIPK1B CDK6 FNDC4 FADS2 IGF2BP2 TSC22D1 RRP1B CA12 MUC13 ETV6 SLC8A1 UCK2 SLC16A10 GUCY2D ANKS1B TBC1D4 LHFPL2 LAYN ARHGEF10L PATZ1 CPNE2 TMED5
GRIA2 SOCS2 TRH TSPAN31 MCUB POMGNT2 SLC5A3 BCR ATXN7L1 CPSF4L CUL7 PELI2 ATOH8 UACA GMPR EPHB2 WWOX CA9 CCR5AS EIF4E1B DOCK1 B4GALT4 CAMK2A GSTO1 TTLL9
TMTC2 PHLDB1 MAML3 TIFA VEGFA AMER2 MYH6 RBFOX2 TMEM176B AKAP6 BATF2 FGFR1 TRIM13 LGALS12 GRN PARD3 KIAA1549 SERPIND1 ARHGAP32 B3GALT5 THRB TM6SF1 TEFM ASPH MYL10
TRIM46 NTN3 AGAP1 OXTR LAMC3 RASSF8 PDRG1 PAG1 RUNX2 EVPL SLC22A3 FAM163B SSTR2 EDNRA EEF2K FBN1 LAPTM4B NTNG2 ZEB2 ELOVL6 IL31RA MAGED1 PPIC QSOX2 TMEM121
CCDC8 FGD1 LDLR ITGA9 DUSP15 ITGA5 CBFA2T3 OSBPL1A HES5 NCKAP5 LUZP1 NAXD TEDC1 BCL2L14 RAB44 TRIM6 DEPTOR IGF1R ESM1 EFR3B GFOD1 VWCE SLC29A2 UTP20 CBLB
CDKN1A PERM1 MTCL2 RAPGEF2 RUNX1 MACC1 LCN12 SVIP SORT1 SMIM18 IL7R MEGF8 RASL10A SPSB4 KCNG2 SCGB1C1 FADS6 OSBPL5 GAB2 TC2N PGPEP1L CCDC18 CAPN5 OGDHL HOXA7
ANGPTL2 SPNS3 TSLP RNF182 ATP2B4 LTBP3 C1QTNF1 PLEKHA7 DNAAF8 XBP1 SNX30 TMPRSS3 NEDD4 INA FKBP5 NFIX OCRL DRC7 DOCK7 HK2 ANKS3 PRDM5 BLTP3A KIAA1671 FER1L5
PDGFRB BTBD3 SCN2B NCKAP1 CD93 CCDC149 MSANTD3 DOK5 KAZN CTIF ATP8A1 TSPAN2 GFI1B KIF17 AFAP1L1 FNDC1 TMEM205 RABL2B ITGB4 KCTD1 MTF2 ESR1 PAK6 ATP8B4 LARGE2
AIRE SYNDIG1L ESPNL PRKG1 IQSEC2 EPHX3 TERT TBKBP1 HOXA6 RTL5 CDV3 TWNK ABCG2 EVI5 LRP1 SASH1 ALOX5AP B3GNT6 FOXRED2 INAFM2 SYTL4 CTLA4 ZNF385A ERN1 CLDN2
KANK2 LRRN3 RPS6KL1 NOTCH3 LRRC49 IL17RB ACVR2B CACNB2 ICA1 CYSLTR1 ANXA9 NKX1-2 EPB41L4B JPH2 CCDC9B KLHL23 AFDN GRM4 ADGRG1 MYOF SYNJ2 ACY3 RGS9BP EMP1 CISH
SH2D5 CLEC12A DCTD NAA15 RAB11FIP5 LRRC4B

Gene list: GSE165579_3_v_2_opa1_mouse
dn3 strain c57bl/6 wt thymocytes vs dn4 strain c57bl/6 opa1 ko thymocytes (RummaGEO, )
Study: GSE165579
Link: https://rummageo.com/term-search?q=GSE165579
